CRCGN008_HEPG2_24H:M09
Homo sapiens, Harmonizome dataset Carcinogenome Chemical Perturbation Carcinogenicity Signatures

barium chloride dihydrate 10.1 um perturbation at 24 h in HEPG2 (Carcinogenome)

Set type: small molecule perturbation
Association: gene-small molecule perturbation associations by differential expression of gene following small molecule perturbation
Measurement: gene expression by L1000 assay

Increased expression (25):
- LAGE3 (L antigen family member 3)
- HLA-DMA (major histocompatibility complex, class II, DM alpha)
- E2F2 (E2F transcription factor 2)
- PPARG (peroxisome proliferator activated receptor gamma)
- CARMIL1 (capping protein regulator and myosin 1 linker 1)
- CBR3 (carbonyl reductase 3)
- HLA-DRA (major histocompatibility complex, class II, DR alpha)
- PEX11A (peroxisomal biogenesis factor 11 alpha)
- GSTZ1 (glutathione S-transferase zeta 1)
- SOCS2 (suppressor of cytokine signaling 2)
- CHN1 (chimerin 1)
- CCL2 (C-C motif chemokine ligand 2)
- GNA15 (G protein subunit alpha 15)
- MICALL1 (MICAL like 1)
- SUPV3L1 (Suv3 like RNA helicase)
- MYBPC1 (myosin binding protein C1)
- ZNF589 (zinc finger protein 589)
- ADGRG1 (adhesion G protein-coupled receptor G1)
- RAB31 (RAB31, member RAS oncogene family)
- DDX10 (DEAD-box helicase 10)
- CEBPD (CCAAT enhancer binding protein delta)
- CNIH3 (cornichon family AMPA receptor auxiliary protein 3)
- NMU (neuromedin U)
- HOXC11 (homeobox C11)
- GPC1 (glypican 1)

Decreased expression (26):
OXA1L IARS2 MAP7 NRIP1 LDHD PKIG SLC35A1 RFC2 CLIC4 LGMN CRK SNX11 LSM5 HSPA8 CD320 DNAJB6 RNF167 ZNF638 CHST1 MAP4K4 TBCC ST6GALNAC2 TASL FGD2 DCK
CASP5
